Gene set: piracetam-5462
Species: Homo sapiens
Database: Harmonizome dataset CMAP Signatures of Differentially Expressed Genes for Small Molecules
Set type: small molecule perturbation
Association: gene-small molecule associations by differential expression of gene following small molecule perturbation
Measurement: gene expression by microarray

Increased expression (100):
- AKT3 (AKT serine/threonine kinase 3)
- SLC34A2 (solute carrier family 34 member 2)
- BAIAP2 (BAR/IMD domain containing adaptor protein 2)
- CSF1R (colony stimulating factor 1 receptor)
- FH (fumarate hydratase)
- RANGAP1 (Ran GTPase activating protein 1)
- ING2 (inhibitor of growth family member 2)
- ARG1 (arginase 1)
- GPR21 (G protein-coupled receptor 21)
- CCNT2 (cyclin T2)
- PLA2G6 (phospholipase A2 group VI)
- ICOSLG (inducible T cell costimulator ligand)
- CYP2D6 (cytochrome P450 family 2 subfamily D member 6 (gene/pseudogene))
- LAMC2 (laminin subunit gamma 2)
- RBFOX1 (RNA binding fox-1 homolog 1)
- DOK2 (docking protein 2)
- MZF1 (myeloid zinc finger 1)
- TMEM158 (transmembrane protein 158)
- LLPH (LLP homolog, long-term synaptic facilitation factor)
- ENPP2 (ectonucleotide pyrophosphatase/phosphodiesterase 2)
- PIP5K1B (phosphatidylinositol-4-phosphate 5-kinase type 1 beta)
- OR1G1 (olfactory receptor family 1 subfamily G member 1)
- SNX13 (sorting nexin 13)
- TSC22D3 (TSC22 domain family member 3)
- S100A4 (S100 calcium binding protein A4)
- BAZ1B (bromodomain adjacent to zinc finger domain 1B)
- DNASE1L3 (deoxyribonuclease 1L3)
- ZNF75D (zinc finger protein 75D)
- SIGLEC6 (sialic acid binding Ig like lectin 6)
- CHN2 (chimerin 2)
- FBXW10B (F-box and WD repeat domain containing 10B)
- PLCG1 (phospholipase C gamma 1)
- FLJ42627 (uncharacterized LOC645644)
- JAKMIP2 (janus kinase and microtubule interacting protein 2)
- CACNB2 (calcium voltage-gated channel auxiliary subunit beta 2)
- IFIT1 (interferon induced protein with tetratricopeptide repeats 1)
- BTN3A1 (butyrophilin subfamily 3 member A1)
- KCNH6 (potassium voltage-gated channel subfamily H member 6)
- LRP4 (LDL receptor related protein 4)
- RORC (RAR related orphan receptor C)
- ZNF532 (zinc finger protein 532)
- DOP1B (DOP1 leucine zipper like protein B)
- SLC6A8 (solute carrier family 6 member 8)
- ACAN (aggrecan)
- HOXA4 (homeobox A4)
- RRN3P1 (RRN3 pseudogene 1)
- ALOX12 (arachidonate 12-lipoxygenase, 12S type)
- SLC12A4 (solute carrier family 12 member 4)
- ELSPBP1 (epididymal sperm binding protein 1)
- RREB1 (ras responsive element binding protein 1)
- ANP32A-IT1 (ANP32A intronic transcript 1)
- PMCHL1 (pro-melanin concentrating hormone like 1 (pseudogene))
- CDC25C (cell division cycle 25C)
- ATG16L1 (autophagy related 16 like 1)
- DNAJB12 (DnaJ heat shock protein family (Hsp40) member B12)
- PRKAR2A (protein kinase cAMP-dependent type II regulatory subunit alpha)
- SYMPK (symplekin scaffold protein)
- ENPP4 (ectonucleotide pyrophosphatase/phosphodiesterase 4)
- LAIR1 (leukocyte associated immunoglobulin like receptor 1)
- SMPD2 (sphingomyelin phosphodiesterase 2)
- SNCA (synuclein alpha)
- RHBDF2 (rhomboid 5 homolog 2)
- SLC16A3 (solute carrier family 16 member 3)
- FEZ1 (fasciculation and elongation protein zeta 1)
- LOC257152
- TFF2 (trefoil factor 2)
- RCAN3 (regulator of calcineurin 3)
- HOXA9 (homeobox A9)
- ANGPTL4 (angiopoietin like 4)
- GPR87 (G protein-coupled receptor 87)
- TM4SF5 (transmembrane 4 L six family member 5)
- RNF125 (ring finger protein 125)
- AK2 (adenylate kinase 2)
- CTBP2 (C-terminal binding protein 2)
- GABBR2 (gamma-aminobutyric acid type B receptor subunit 2)
- FXYD5 (FXYD domain containing ion transport regulator 5)
- RNF19B (ring finger protein 19B)
- ERP44 (endoplasmic reticulum protein 44)
- TUBGCP3 (tubulin gamma complex component 3)
- C2CD2L (C2CD2 like)
- SCUBE3 (signal peptide, CUB domain and EGF like domain containing 3)
- CACNG1 (calcium voltage-gated channel auxiliary subunit gamma 1)
- KLF6 (KLF transcription factor 6)
- ITPK1 (inositol-tetrakisphosphate 1-kinase)
- TSC22D4 (TSC22 domain family member 4)
- C3orf18 (chromosome 3 open reading frame 18)
- SDHB (succinate dehydrogenase complex iron sulfur subunit B)
- RBM3 (RNA binding motif protein 3)
- RAD51 (RAD51 recombinase)
- KIAA0930 (KIAA0930)
- GPATCH3 (G-patch domain containing 3)
- NPHP1 (nephrocystin 1)
- WFDC2 (WAP four-disulfide core domain 2)
- VEGFA (vascular endothelial growth factor A)
- ZNF227 (zinc finger protein 227)
- PHEX (phosphate regulating endopeptidase X-linked)
- CA5B (carbonic anhydrase 5B)
- CYP4B1 (cytochrome P450 family 4 subfamily B member 1)
- GAL (galanin and GMAP prepropeptide)
- GLIPR1 (GLI pathogenesis related 1)

Decreased expression (98):
- AFF4 (ALF transcription elongation factor 4)
- ALKBH4 (alkB homolog 4, lysine demethylase)
- AMDHD2 (amidohydrolase domain containing 2)
- ARHGEF16 (Rho guanine nucleotide exchange factor 16)
- ARNT2 (aryl hydrocarbon receptor nuclear translocator 2)
- ARSB (arylsulfatase B)
- ASPHD1 (aspartate beta-hydroxylase domain containing 1)
- CASP3 (caspase 3)
- CBX7 (chromobox 7)
- CHPF (chondroitin polymerizing factor)
- CHST11 (carbohydrate sulfotransferase 11)
- CIDEC (cell death inducing DFFA like effector c)
- CISH (cytokine inducible SH2 containing protein)
- CLCN2 (chloride voltage-gated channel 2)
- CNNM1 (cyclin and CBS domain divalent metal cation transport mediator 1)
- CPTP (ceramide-1-phosphate transfer protein)
- CWF19L1 (CWF19 like cell cycle control factor 1)
- DFFB (DNA fragmentation factor subunit beta)
- DNAJB2 (DnaJ heat shock protein family (Hsp40) member B2)
- DYNC2H1 (dynein cytoplasmic 2 heavy chain 1)
- EDEM2 (ER degradation enhancing alpha-mannosidase like protein 2)
- ELP3 (elongator acetyltransferase complex subunit 3)
- FAM169A (family with sequence similarity 169 member A)
- FAM86C1P (family with sequence similarity 86 member C1, pseudogene)
- FGD6 (FYVE, RhoGEF and PH domain containing 6)
- FKBPL (FKBP prolyl isomerase like)
- FOXRED2 (FAD dependent oxidoreductase domain containing 2)
- FSD1 (fibronectin type III and SPRY domain containing 1)
- GBF1 (golgi brefeldin A resistant guanine nucleotide exchange factor 1)
- GNG4 (G protein subunit gamma 4)
- GPX2 (glutathione peroxidase 2)
- H2AC8 (H2A clustered histone 8)
- HS1BP3 (HCLS1 binding protein 3)
- IL15RA (interleukin 15 receptor subunit alpha)
- IL2 (interleukin 2)
- KAT2A (lysine acetyltransferase 2A)
- KLHL36 (kelch like family member 36)
- KMT5A (lysine methyltransferase 5A)
- LAMA3 (laminin subunit alpha 3)
- LHFPL2 (LHFPL tetraspan subfamily member 2)
- LSM14B (LSM family member 14B)
- LYPLA2P1 (LYPLA2 pseudogene 1)
- LZTFL1 (leucine zipper transcription factor like 1)
- MAFB (MAF bZIP transcription factor B)
- MPI (mannose phosphate isomerase)
- MUC3A (mucin 3A, cell surface associated)
- NOCT (nocturnin)
- NPL (N-acetylneuraminate pyruvate lyase)
- NT5C (5', 3'-nucleotidase, cytosolic)
- OGFRL1 (opioid growth factor receptor like 1)
- ONECUT2 (one cut homeobox 2)
- PAFAH1B2 (platelet activating factor acetylhydrolase 1b catalytic subunit 2)
- PITX2 (paired like homeodomain 2)
- PLEKHO2 (pleckstrin homology domain containing O2)
- PPT2 (palmitoyl-protein thioesterase 2)
- PROCR (protein C receptor)
- PRRG2 (proline rich and Gla domain 2)
- PRRG4 (proline rich and Gla domain 4)
- PSMB10 (proteasome 20S subunit beta 10)
- PSTPIP2 (proline-serine-threonine phosphatase interacting protein 2)
- RNF31 (ring finger protein 31)
- RPL23AP32 (ribosomal protein L23a pseudogene 32)
- RRAS (RAS related)
- SCN1B (sodium voltage-gated channel beta subunit 1)
- SDF2 (stromal cell derived factor 2)
- SEMA4D (semaphorin 4D)
- SETMAR (SET and mariner transposase domain methyltransferase)
- SGTA (small glutamine rich tetratricopeptide repeat co-chaperone alpha)
- SLC25A23 (solute carrier family 25 member 23)
- SLC37A1 (solute carrier family 37 member 1)
- SMPDL3B (sphingomyelin phosphodiesterase acid like 3B)
- SMYD5 (SMYD family member 5)
- SNIP1 (Smad nuclear interacting protein 1)
- SPIDR (scaffold protein involved in DNA repair)
- SPINK4 (serine peptidase inhibitor Kazal type 4)
- SPINK5 (serine peptidase inhibitor Kazal type 5)
- SPSB1 (splA/ryanodine receptor domain and SOCS box containing 1)
- STK16 (serine/threonine kinase 16)
- STX1A (syntaxin 1A)
- TESC (tescalcin)
- TEX264 (testis expressed 264, ER-phagy receptor)
- TGFB1I1 (transforming growth factor beta 1 induced transcript 1)
- TMC7 (transmembrane channel like 7)
- TMEM115 (transmembrane protein 115)
- TOLLIP (toll interacting protein)
- TPST1 (tyrosylprotein sulfotransferase 1)
- TRAIP (TRAF interacting protein)
- TRPV1 (transient receptor potential cation channel subfamily V member 1)
- TTC33 (tetratricopeptide repeat domain 33)
- TUBA3C (tubulin alpha 3c)
- USB1 (U6 snRNA biogenesis phosphodiesterase 1)
- USP27X (ubiquitin specific peptidase 27 X-linked)
- VCPIP1 (valosin containing protein interacting protein 1)
- VGF (VGF nerve growth factor inducible)
- WDR18 (WD repeat domain 18)
- ZNF574 (zinc finger protein 574)
- ZNF639 (zinc finger protein 639)
- ZSCAN9 (zinc finger and SCAN domain containing 9)
